Organism: Mus musculus
Source: Enrichr library RNAseq Automatic GEO Signatures Mouse
Set type: genes differentially expressed between conditions of a GEO RNA-seq study

Up-regulated or higher (250):
Wfikkn2, Pgap6, Shpk, Vill, Slc1a2, Efemp1, Ptpru, Sumo3, Peli3, F5, Cenpf, Aox3, Aldh3b1, Sema3e, Ubxn10, Scara3, Best1, Gng7, Cfap46, Naaa, Alas2, Adgrf4, Gabra3, Saxo2, Tnn,
Selenoo, Slc16a7, B630019K06Rik, Tmem132e, Zfp941, Heatr5b, D630039A03Rik, Sertm1, Ctsh, Sbspon, Amhr2, Tubb1, Dpp7, Agmo, Alox12, Slc39a4, Ube2l6, Lbp, Ppbp, Gm38158, Esr2, Ccl8, Tmeff2, Ccr2, Fam149a,
Naaladl2, Baiap3, Cpa3, Slc7a4, Gm7609, Cadps2, Tmem176a, Rgs18, Cfap61, Icam4, Gm14756, Zfp119b, Dixdc1, Gm2619, Cyp4v3, Cyp2e1, Dpysl5, Adh7, Serping1, Ahrr, Ccl6, Smyd4, Gda, C3, Plp1,
H6pd, Cp, Rasef, Clic6, Ano10, Gramd2a, Cd226, Pacrg, Slc6a17, Rps12-ps10, Mrpl33, Tmem196, Hoxa5, Nxpe5, Tmem47, Pfkfb1, F2rl2, Ccl11, Sfxn5, Fam3c, Foxq1, Pcdhb9, Apol11b, Ak9, Odad3,
Cd209b, Gp6, Erich3, Traf5, Hsd17b14, Chrdl1, Rtl3, Col23a1, Rnf32, Il33, Mpl, Crb1, Klhl7, Abca12, Sirpb1b, Pitpnm1, Irak3, Hal, Cd55, Fam13a, Hoxb5, Irx2, Ifitm1, Rnase10, Pdzk1ip1,
Shtn1, Adam23, Muc16, Nrgn, Itga2b, Tbx1, Aldh1a1, Dact1, Riiad1, Crebl2, Cpxm1, Fuca1, Cd209d, Clstn3, Fbln7, Ildr2, Asgr2, Ppp1r3f, Hap1, Serpina3n, Gp1bb, Ifit1bl2, 1810010H24Rik, Arhgdig, Saxo4,
Drc1, Zfp455, Card6, Vnn1, Prxl2a, Gstt3, Ltb4r1, Cyp4f15, Tac1, Chad, Letm2, Zc3h6, Hbb-bs, Dedd2, Plek, Ulk4, Ccni, Slit2, Edil3, Mgme1, Foxf2, Kcnv2, Abca4, Drc2, Sirpb1c,
Myo7a, Lrrc36, Amy1, Rab3d, Ang, Aspa, Enpp2, Fzd7, Pcdh15, Akr1b8, Prokr1, Cep128, Ccdc181, C1rl, Tnfrsf19, Hpse, Hebp2, Chrnb2, Wfdc17, Amtn, Lrrn3, Gabrg3, Ggh, Folh1, Plk5,
Gvin3, Ifit1bl1, Gp5, Dhrs9, Gm6445, Aqp3, Zscan12, Cma1, Hepacam2, Slc16a11, Draxin, Map3k9, P2ry12, Cd302, Foxc1, Kif19a, Lipe, St8sia6, Tent5c, Mctp1, Zfp120, Tpsb2, Zfhx2, Csad, Skap2,
Tmem40, Klhl38, P2rx4, Treml1, Ces1d, Gp9, G6B, Pcdhb18, Mcpt4, Slc52a3, Art5, Pamr1, Cd209a, Ttc8, Clec10a, Muc1, Prkcz, Cr2, AI854703, Ap1s2, Cimap1b, Sh3bgrl2, Gm14267, RP23-253I14.4, Tekt4

Down-regulated or lower (250):
Plekhh1, Phf10, Eln, Slc30a6, Uba5, Ccnjl, Ppp1r3c, Mpzl1, Xrcc2, Aen, Unc13a, Eif1ad, Slc9b1, Homer3, Apold1, Slc31a1, Narf, Ushbp1, Ctdspl, Naa60, Gnb4, Smg7, Cacnb1, Rps27l, Msantd1,
Pdap1, Ubtd1, Gm3755, Tnfrsf25, Tmem63c, Fam20c, Ipo13, Ercc8, Foxr1, Slc35g2, Ilk, Emc3, Meig1, Lyar, Hr, Gm9755, Csnk2a1, Dnajc11, Afap1l1, Snrpc, Mn1, Spats2, C2cd2l, Trim24, Gper1,
Ssr2, Dhfr, Yjefn3, Smtnl2, Setd7, Dhx29, Pwwp2b, Cdc5l, Gm3512, Ranbp17, Lmna, Vamp3, Hamp, Sppl2b, Ctnnbip1, Nuak1, Blmh, Ccnj, Foxo6, Ip6k3, Itpa, Cdk7, Gm35549, Kctd20, Ube2f,
Hmgb3, Atp2a1, Lztfl1, Nmd3, Adamtsl2, Rell1, Hbegf, Supt7l, 2410004B18Rik, Exoc3l, Odc1, Zfp410, Prkcg, Arap3, Sox13, Auts2, Haus8, Sh3bp5l, Zdhhc16, 4933415A04Rik, Ubr7, Mdm2, Snapc3, Timeless, Mix23,
Zfpm1, Ralb, Col4a2, Rint1, Cog4, Icam2, Acta1, Itga5, Bud31, Bambi, Cenpp, Tmem52, Tet1, Tbx2, Ntsr2, Adsl, Hat1, Csnk2a1-ps3, Ints7, Pcyox1l, Jag2, Snu13, Tma7, Dctpp1, Pgbd5,
Aagab, Egln3, Uck2, Fgd1, Heyl, Prep, Psmd8, Cptp, Paqr4, Taf7, Psmd6, Phlda1, Gcm1, Pus7, Slc47a1, Abraxas2, Gm17771, Med29, Pheta1, Ogdhl, Col4a1, Mrpl15, Rbm12, Pin1, Ak6,
Sncaip, Armc8, Grpel1, Prelid3b, Septin2, Fam222a, Nos3, Ror1, Rps6kb1, Armc1, Tmigd1, Fam98a, Gpr153, Pdss1, Csdc2, Arf2, Mark3, Bicd2, E2f3, Htt, Larp4b, Crem, Sel1l3, Alyref, Hcn2,
Pde10a, Zfp27, Aldh3b3, Nudcd2, Desi2, Grb10, Eif2s1, Tmem35a, Ak3, Ttc39a, Grin3b, Zfp623, Slc25a25, Blzf1, Agpat5, Atl2, Zfta, Kcnj15, Xpnpep1, Rgs12, Shank3, Rbks, Rsl1d1, Gch1, Ung,
Gm43110, Igsf23, Mest, Gm3739, Nova2, Inka2, Map3k7cl, Nras, Hacd1, Rpl7l1, Lsm3, Nifk, Tnni2, Ednrb, R3hcc1, Ankrd46, Cerk, Ubl4a, Spast, Cox11, Bak1, Cd93, Kcnj8, Lzic, Wfdc1,
Clip2, Metrn, Mettl6, Ttc4, Sparc, P2ry2, Aqp1, Chchd2l2, Rsl24d1, Grpel2, Dffa, Spsb4, Srpk2, Aunip, Eif2b4, Arl4d, Zmynd19, Gm20604, Ubiad1, Tfrc, Epb41l3, Polr1e, Spryd4, 1110002E22Rik, Tubb6

Gene list: Cns-Heart Source Dysfunction Huntington GSE58996 1
Study: GSE58996
